Organism: Homo sapiens
Source: Harmonizome dataset CMAP Signatures of Differentially Expressed Genes for Small Molecules
Set type: small molecule perturbation
Association: gene-small molecule associations by differential expression of gene following small molecule perturbation
Measurement: gene expression by microarray

Increased expression (98):
UBOX5, NACA2, HP1BP3, KDM7A, SOWAHC, JUN, STRN, HMGB3P1, ESR1, ZCCHC24, PRR14L, LMAN1, ODF2, SPTLC2, RNF19A, TADA2A, STAG3L4, MARCKS, UST, PDK2, ZSCAN12, ARK2N, LONP2, GOLGA8B, ARAP2,
TBKBP1, SLC48A1, GABRB2, CA5BP1, EMC1, LPP, KCNG1, HSF2, STX16, LRP6, PCDH9, DDX6, RBFOX1, BAGE, TBC1D5, PAIP2B, TRIB2, PMAIP1, COMT, TPMT, GYG2, CEACAM1, EGFL7, PDCD6, SLC4A8,
PHEX, DDX17, SMARCD1, TTC9, TMOD3, ATP7A, BMP4, DMTN, NF1, DLX4, ATM, OSGIN1, LAMC2, KMT2A, INPP5B, CCDC28B, CXCR4, C3, TMPO, PBX2, ATAD5, WFDC2, RPL35A, CCNG2, TBC1D19,
CITED2, TDRKH, FZR1, ARSB, NUDT18, PIP5K1A, HK2, MTRF1L, CACNG4, GPR107, GNA14, EIF5, UTP18, SOCS3, H2BC8, SH2B1, GRM1, MR1, PRR5, ALOX12P2, MOCS1, GAN, TTC38

Decreased expression (100):
- TGFBRAP1 (transforming growth factor beta receptor associated protein 1)
- TRIM52 (tripartite motif containing 52)
- DZANK1 (double zinc ribbon and ankyrin repeat domains 1)
- PXMP4 (peroxisomal membrane protein 4)
- NPFFR1 (neuropeptide FF receptor 1)
- TNS2 (tensin 2)
- STARD13 (StAR related lipid transfer domain containing 13)
- DVL1 (dishevelled segment polarity protein 1)
- GNPDA1 (glucosamine-6-phosphate deaminase 1)
- IFT140 (intraflagellar transport 140)
- LAMB3 (laminin subunit beta 3)
- CLSPN (claspin)
- ZNF580 (zinc finger protein 580)
- EMSY (EMSY transcriptional repressor, BRCA2 interacting)
- IRF9 (interferon regulatory factor 9)
- TPST2 (tyrosylprotein sulfotransferase 2)
- CORT (cortistatin)
- QTRT1 (queuine tRNA-ribosyltransferase catalytic subunit 1)
- ACYP1 (acylphosphatase 1)
- SALL2 (spalt like transcription factor 2)
- NRSN2 (neurensin 2)
- ASPHD1 (aspartate beta-hydroxylase domain containing 1)
- ATP8B2 (ATPase phospholipid transporting 8B2)
- THRAP3 (thyroid hormone receptor associated protein 3)
- C1orf159 (chromosome 1 open reading frame 159)
- ZNF205 (zinc finger protein 205)
- ACADS (acyl-CoA dehydrogenase short chain)
- STK16 (serine/threonine kinase 16)
- SH2D4A (SH2 domain containing 4A)
- LYPLA2P1 (LYPLA2 pseudogene 1)
- ZNF696 (zinc finger protein 696)
- SNAPC1 (small nuclear RNA activating complex polypeptide 1)
- TUT1 (terminal uridylyl transferase 1, U6 snRNA-specific)
- LAMA3 (laminin subunit alpha 3)
- FANCC (FA complementation group C)
- ASTN2 (astrotactin 2)
- GRAMD4 (GRAM domain containing 4)
- P3H1 (prolyl 3-hydroxylase 1)
- TCTA (T cell leukemia translocation altered)
- PLXNA3 (plexin A3)
- KANSL1L (KAT8 regulatory NSL complex subunit 1 like)
- RASSF1 (Ras association domain family member 1)
- CTNNBIP1 (catenin beta interacting protein 1)
- RAB3A (RAB3A, member RAS oncogene family)
- SNAPC2 (small nuclear RNA activating complex polypeptide 2)
- FER (FER tyrosine kinase)
- JADE1 (jade family PHD finger 1)
- LYPD1 (LY6/PLAUR domain containing 1)
- PLEKHB1 (pleckstrin homology domain containing B1)
- GLS2 (glutaminase 2)
- FBRS (fibrosin)
- A1CF (APOBEC1 complementation factor)
- MICAL1 (microtubule associated monooxygenase, calponin and LIM domain containing 1)
- HSD17B1 (hydroxysteroid 17-beta dehydrogenase 1)
- H2AC14 (H2A clustered histone 14)
- FSTL3 (follistatin like 3)
- KDM5C (lysine demethylase 5C)
- ANKRD36 (ankyrin repeat domain 36)
- CCDC121 (coiled-coil domain containing 121)
- TRAF2 (TNF receptor associated factor 2)
- ZNF586 (zinc finger protein 586)
- OLFML2A (olfactomedin like 2A)
- MUM1
- METTL25B (methyltransferase like 25B)
- CCDC85C (coiled-coil domain containing 85C)
- CRYBB2P1 (crystallin beta B2 pseudogene 1)
- CRYL1 (crystallin lambda 1)
- CHST12 (carbohydrate sulfotransferase 12)
- BRPF1 (bromodomain and PHD finger containing 1)
- SPIDR (scaffold protein involved in DNA repair)
- CRADD (CARD and death domain containing adaptor protein)
- FLT4 (fms related receptor tyrosine kinase 4)
- CAPN15 (calpain 15)
- KATNIP (katanin interacting protein)
- ZNF282 (zinc finger protein 282)
- CHMP6 (charged multivesicular body protein 6)
- LRRC14 (leucine rich repeat containing 14)
- RAB3IL1 (RAB3A interacting protein like 1)
- NOTCH1 (notch receptor 1)
- MFSD11 (major facilitator superfamily domain containing 11)
- MAGI1 (membrane associated guanylate kinase, WW and PDZ domain containing 1)
- LTBP2 (latent transforming growth factor beta binding protein 2)
- SOX12 (SRY-box transcription factor 12)
- SHROOM2 (shroom family member 2)
- PROCR (protein C receptor)
- PTPRU (protein tyrosine phosphatase receptor type U)
- MMP15 (matrix metallopeptidase 15)
- KRABD4 (KRAB domain containing 4)
- OGDH (oxoglutarate dehydrogenase)
- CSTA (cystatin A)
- MITF (melanocyte inducing transcription factor)
- EEF2KMT (eukaryotic elongation factor 2 lysine methyltransferase)
- SND1-IT1 (SND1 intronic transcript 1)
- LMBR1L (limb development membrane protein 1 like)
- SLC29A3 (solute carrier family 29 member 3)
- RNF25 (ring finger protein 25)
- ASH1L (ASH1 like histone lysine methyltransferase)
- LINC00339 (long independently transcribed non-coding RNA 339)
- LGALS3BP (galectin 3 binding protein)
- ARHGAP45 (Rho GTPase activating protein 45)

Gene set: atracurium besilate-1702
